Gene set: CRCGN012_HEPG2_24H:P14
Species: Homo sapiens
Database: Harmonizome dataset Carcinogenome Chemical Perturbation Carcinogenicity Signatures
Description: erythrosine 20.0 um perturbation at 24 h in HEPG2 (Carcinogenome)
Set type: small molecule perturbation
Association: gene-small molecule perturbation associations by differential expression of gene following small molecule perturbation
Measurement: gene expression by L1000 assay

Increased expression (50):
KCNK1, CHMP6, SYNE2, PNKP, ADGRE5, PPARG, CLPX, DENND2D, PMM2, LOC122526780, MEF2C, EPN2, SLC27A3, ABCC5, ABHD6, CCNF, HYOU1, SLC75A1, HERC6, RPL39L, IKBKE, EVL, CD63, RAB21, LSR,
TXNL4B, SETD5, STK10, AACS, DOCK1, RASL10A, HTRA1, KCNIP1, NID1, ZMYM2, ATP11B, ECD, TRIM8, ADRB2, TBPL1, NRN1, SFXN3, SATB1, SLC17A7, DPY19L1, LZTR1, NPTX2, SLC8A2, TBC1D17, SYN2

Decreased expression (46):
FGFR4 LDHD KDM3A IFRD2 VAT1 CHMP4B PCNA CDC20 FIS1 ST6GALNAC2 CCNB2 PSRC1 YME1L1 MAPK13 ZNF586 RFC2 MAP4K4 HACD3 TM9SF3 NT5DC2 ZMIZ1 VDAC1 SFMBT1 TOMM34 MRPS2
SLC35F2 PRPF4 CDC25B C5 TMEM38B SLC25A13 GDF15 S100A9 TIMM10B PECR REEP5 CNDP2 SLC7A5 NAT10 NFIL3 SCGN AP1M2 STK38 MAP7 NEFH PDHX
